Gene list: Prediction Microrna Integrative Modeling GSE124530 3
Species: Homo sapiens
Database: Enrichr library RNAseq Automatic GEO Signatures Human
Study: GSE124530
Set type: genes differentially expressed between conditions of a GEO RNA-seq study

Up-regulated or higher (250):
ABCC5, ABHD2, AC013461.1, AC084219.2, AC243687.1, ADAM10, ADCY9, AGAP10P, AHSA1, ALKBH5, ANKRD33B, ANO10, ANXA7, APEX1, ARHGAP35, ASAP1, ATAD2, ATL3, ATP6V0D1, ATXN7L3B, AXIN2, B4GALT5, BLCAP, BOD1L1, BTF3L4P2,
BTN3A1, BTN3A3, BZW2, C3, C6orf136, CACUL1, CALCOCO1, CARD6, CCDC6, CD164, CD46, CDC6, CDK18, CDS1, CDT1, CELSR2, CEP55, CH17-478G19.2, CHAF1A, CHD4, CLN6, CLSPN, COL4A4, CRYZ, CSF1,
CTR9, CUTC, DAG1, DAXX, DCAF16, DCAF6, DCP2, DDX42, DEPDC5, DERA, DHX8, DICER1, DIS3L, DLG4, DTX4, E2F1, E2F2, EDIL3, EEF2K, EGLN1, EIF4EBP2, EIF5B, ENO2, ENO3, ENOX2,
EPB41L4A, ERGIC2, ESRRA, FAF1, FAM111B, FANCE, FBXW11, FEN1, FHIP1B, FNBP1, FOXD4L3, FOXJ2, FRAT2, FYCO1, GABARAP, GABRQ, GALNT2, GALNT3, GEMIN4, GIGYF1, GIPC1, GNL1, GOLGA8F, GPR75-ASB3, GPS2,
HECTD3, HMGB3, HMGN3, HMGN5, HMX3, HNRNPA1L3, HNRNPH2, HOOK1, HOXA10, HOXC10, HSP90AB1, HSPE1, HTATSF1, IDH3G, IL7R, JMJD6, JMY, KLHL15, KMT2D, LETM1, LITAF, LSM14B, MAPK6, MCM3, MCM4,
MCM5, MCM7, MFAP1, MLXIPL, MRPL36, MRPS21, MT1E, MTHFD1, MYO5C, NACC2, NASP, NDUFB1, NDUFB3, NFIC, NFIX, NHERF1, NKIRAS2, NOP9, NPLOC4, NPNT, NSRP1P1, NUP58, NXN, OGDH, OGG1,
OTX1, OXCT2, OXR1, PABPC1, PANX2, PARP9, PBXIP1, PCYT2, PDE7B, PER3, PIK3C2B, PKN3, PNISR, PNN, PPARGC1A, PPL, PPP1R12B, PPP1R26P2, PPP1R9A, PRAME, PROSER1, PTMAP2, PTPRU, RAD51AP1, RNF20,
RP11-134E15.2, RP11-298I3.5, RP11-423H2.1, RP11-466H18.1, RP11-505K9.4, RP11-552F3.12, RP11-598P20.5, RP11-73M18.2, RPS24, SAFB2, SAMD12, SCAF1, SDHD, SEC14L1, SECTM1, SELENBP1, SERF1A, SETD7, SFT2D2, SHCBP1, SLC17A5, SLC22A5, SLC25A23, SLC27A2, SLC37A4,
SLC9A6, SNRNP48, SNRNP70, SNX12, SP110, ST13, ST7, STMN1, STON2, SUV39H1, SVIP, SYNM, TADA3, TAP2, TBC1D3D, TCEAL4, TIMMDC1, TMED7, TMT1A, TMX3, TNRC6A, TOMM7, TRIM16L, TRIM26, TRMT2A,
TSLIG2, TSPYL1, TSR3, TUB, TUBA1B, TUBA1C, TUSC2, UBQLN4, UQCRFS1, UQCRH, VAMP1, VPS18, WBP1L, WBP2, WDTC1, WNK2, ZBTB45P2, ZHX2, ZNF316, ZNF367, ZNF419, ZNF468, ZNF652, ZNFX1, ZNG1C

Down-regulated or lower (250):
ACAT2, ADGRG1, AIDA, AMIGO2, ANAPC1, ANKRD52, ANPEP, AP1AR, AP2M1, ARHGAP18, ARL5A, ARL5B, ARL6IP1, ARPC5, ATP6AP2, ATP6V1A, BICC1, BMP2K, BNIP3L, BPGM, BTBD3, C11orf24, C11orf58, C2CD2, CAP1,
CAV1, CCDC50, CCN2, CD2AP, CD55, CERK, CERS2, CKAP4, CLMP, CLTA, CMPK1, CMTM3, CMTM6, CNN2, COL1A1, CORO1C, COX6A1, CPD, CPNE3, CREBL2, CRIM1, CRTC3, CUL4B, CXCR4, DCBLD1,
DPY19L3, DSE, DUSP1, DUSP7, DYNLT3, EDEM1, EFEMP1, EHD1, EIF4A1, ELAVL1, ELL2, ENC1, EPHA2, EPHB2, F2RL1, FAF2, FAIM, FASN, FBN1, FBN2, FGF2, FGFR1, FN1, FOXC2, FOXD4L6,
FOXL1, FOXP4, FRMD6, FSCN1, FSTL1, FTL, GIPC3, GLS, GNB4, GOLM2, GSTP1, GTF2IRD2P1, HAS2, HMG20B, HS2ST1, IDH1, IFRD1, IGF2BP3, IGFBP4, IL6ST, ITGA2, ITGA3, ITGB4, ITPRIP, ITPRIPL2,
JAG1, JUN, JUNB, KCNJ12, KCTD16, KIAA0040, KIRREL1, KLF4, KLF6, KLHL42, LAMB1, LASP1, LDLRAP1, LGR5, LHFPL2, LIN7C, LPGAT1, LRRC58, LRRFIP1, LTBP1, MAP3K2, MBTPS1, MECOM, MED8, MEST,
MFHAS1, MRPL9, MSN, MTMR4, MTPN, MYBL2, MYDGF, MYH9, NAV1, NEK7, NFATC2, NME4, NRP1, NSF, NT5C3B, NT5E, ODC1, OSBPL8, PDGFRB, PEF1, PERP, PGM2, PI4K2B, PLCXD2, PLEKHA2,
PLEKHA3, PLOD2, PLXDC2, PNP, PODXL, PPP2CB, PPP2R1B, PPP6R3, PRAF2, PRELID1, PREX1, PRPS2, PSD3, PSMD5, PTBP1, PTBP3, PTGFRN, PTPMT1, PTPN9, PTPRK, PXDN, RAB34, RAB5C, RAI14, RAVER1,
RBM15B, RFT1, RP11-1035H13.3, SACS, SAPCD2, SEC61B, SEMA3F, SENP2, SERPINE1, SERPINE2, SERPINH1, SGK1, SGMS2, SGPP1, SGTB, SHISA5, SKP2, SLC18B1, SLC1A1, SLC25A24, SLC25A32, SLC25A39, SLC26A2, SLC27A4, SLC30A7,
SLC35F2, SLC39A1, SLC5A3, SLC6A6, SLFN5, SMARCD1, SMIM15, SORL1, SOX4, SOX9, SP3, SPCS2P4, SPRED1, SQLE, STK35, STOM, STXBP1, STXBP4, SUMO1, TAGLN2, TGFB2, TGFBR1, TGM2, THBS1, TIMCC,
TM4SF1, TMEM123, TMEM158, TMEM167A, TMEM33, TMOD3, TNFRSF10B, TPD52, TPM3, TPM4, TRIM44, TRIT1, TTPAL, TTYH3, TXLNA, UBA2, UBE2SP1, VKORC1, WASF2, XXYLT1, ZBTB38, ZFAND2A, ZHX1, ZNG1F, ZYX
